Organism: Homo sapiens
Source: Harmonizome dataset LINCS L1000 CMAP Chemical Perturbation Consensus Signatures
Set type: small molecule perturbation
Association: gene-small molecule associations by differential expression of gene following small molecule perturbation
Measurement: gene expression by L1000 assay

Increased expression (190):
SCN2A SLC12A5 TFAP2A VAX2 CETN3 PPP1CB TNNI3K SIM2 THBS1 PMS2P4 LDHA CHRM3 JPH3 HOXA6 ORAI2 DHODH CCAR2 PDLIM7 COA7 CDH18 F12 CEND1 CACNB4 PRELID3B ADSS2
PPP1R2C TNFRSF8 TMEM177 HPR RAD51D PRR16 SH3TC1 CCDC90B PCIF1 PRRX1 SNCB FRMPD4 LSP1 NDST3 MTSS2 DMRT1 NXT1 EPHB1 SOX15 VTCN1 BET1L SLC25A32 DSG2 PAK1IP1 LRRC3
PAK6 TNFRSF4 CFHR5 SCN8A RSPH6A PLEKHA2 ODF1 DNMT3L EXOSC4 COQ8B MRPL2 MYH13 OR10C1 ELAC1 PACS1 CAAP1 ZNF804A KLK15 ZBTB32 PDE11A FGF8 ADRB1 AMIGO2 NCS1 GRIN1
TPM4 IFNGR2 SH2D3A INHBB HTR1A HSF2BP MRPS10 ALPP SEC23A POU4F3 PGPEP1 APCS HTR5A CACNA2D1 PRAMEF12 NEUROG2 FAAP24 C8G TAF1C NTAQ1 PRM1 ACTA2 ATP2B2 GATA4 PDE6H
RRP7A SMG7-AS1 HTR3B HOXD12 SNRPG CAMK4 MAPKAPK3 PLG ELOA2 EFNA2 DAGLA EN1 SNRPE VASP PRR15L ERH ST8SIA5 H2AZ2 CRX UBE2E3 MRTO4 UPB1 DGKB KRT23 RARA
S100A2 SLC11A1 CFHR4 TNFSF8 PYCR3 RMDN1 SRP9 TDRD1 NR1I3 CALD1 MRPL19 PON1 TES GNG4 ALDH1B1 MCAT ABO ASPHD1 KCNN4 TAAR3P HMGCS2 FBXO24 BMP10 TEX13A ACTL6A
TFR2 SPTB OSBP2 RAB11B CAMSAP2 PSMD5 C17orf75 RUSF1 PITPNB RFC3 CBX3 SBNO2 CDH8 SPEG KNG1 CACNG4 RAB40C PRKCE LHX2 TP73 H1-1 ARTN JMJD4 USP27X MRPL41
SERBP1 SARDH KCTD15 RFNG SPIDR P2RX6 DHPS KCNC4 VAV2 MYH4 APOBEC3A KIF26B CCIN ADSL CRYBB2

Decreased expression (206):
RBM6, ERCC5, AIFM1, HNRNPA1, PIGG, AHCYL2, ZC3HAV1, P2RY14, SERPINB4, SNIP1, ANAPC5, DHX8, DCAF1, BTG2-DT, NXF1, TMBIM6, ZNF175, NASP, ZBTB39, SELP, ZBTB43, TMEM41B, ZBTB5, WAPL, PSMD3,
CENPC, ZFC3H1, RBM19, EFNB2, ZRSR2, ADAMTS9, KLRK1, CNOT1, SETD2, FAXDC2, ARHGEF7, TNPO3, ICMT, ZNF211, ZCCHC8, CNNM2, SLC25A38, ABI3BP, DCP1A, MAST4, DYNC1LI2, GNRH1, EDRF1, OSBP, WDR19,
TNKS, ACAD8, ZSCAN32, RPS11, ITK, PITRM1, EZH1, ESYT1, ABCD4, MAN2B2, VCPIP1, VWA5A, TFCP2, DYNC1H1, GJA4, ZNF304, ATXN7, HEY2, SIK3, BAG3, GLA, BMS1, FASLG, LTA4H, STX3,
ATF7IP2, RSRP1, CHIA, MTCH1, RPL11, BTN2A2, DYRK2, LAX1, CDK19, ZSCAN18, RBM5, GOLPH3L, NUP98, TBX3, FNBP4, COL21A1, SLC35B1, BRD2, ASAH1, CYLD, MMP26, HPS1, ARHGAP19, KDM6A, KDM5A,
CLCN3, BACH2, WBP1L, SECISBP2, EXOSC10, SFSWAP, ZNF552, IL6, ZNF609, PGR, WDR37, RALGAPB, USP47, PIM2, DNAI4, EIF1, ABCC5, EXT2, SEC16A, PDIA4, IP6K2, MYLIP, SEC31B, ZNF75D, PIK3R4,
TAP2, NUCB2, UNC13B, PLEKHA1, POU6F1, CASP9, MAP4, GALNT12, TIAM1, EPRS1, TNFAIP3, PAX8, WARS1, EGFL6, FOXO3, SEMA4D, RBBP6, MAGED1, ENTPD7, ESR1, WDTC1, MFSD12, USP20, RERE, SLIT2,
ALDH1A2, PGAP3, RAP1GAP, EEF1A1, TTC23, SAFB2, ELAPOR1, COX15, EZH2, POLA1, MAN2A1, BIN3, BSCL2, ZNF264, ATG4A, WIPF2, THOC2, SAFB, RND1, CD6, DHX57, MBD1, CHD8, SEC14L5, YOD1,
FUCA1, CEP85, DPF2, USP9X, HINFP, ARHGEF2, TARP, CSRNP2, VPS8, SERPINB3, RTN3, RBM10, GP1BA, ECHDC2, PRKAB1, BTN3A1, KIF1B, VCP, ZFP36L2, ADD1, SIAH2, SUMO1, MMS19, GIGYF2, GCC1,
SPATA2, STK17A, MBNL2, HEXIM1, CFAP70, CTR9

Set: BRD-K99331577
